RARA knockdown 96h HEPG2
Homo sapiens, Enrichr library L1000 Kinase and GPCR Perturbations

Set type: genes differentially expressed after knockdown, knockout, mutation or overexpression of the named gene
Resource: https://clue.io/

Up-regulated or higher (300):
A4GALT, ABHD6, ABL2, ACOT11, ACOX1, ACTL7A, ACTL7B, ADH5, ADRA1A, AFF4, AHSA1, AKAP4, ALK, ALKBH4, ALPI, ALPL, ANKRD34C, AP5Z1, APOL2, ARHGAP28, ARHGAP5, ASMTL-AS1, ATRX, BBS9, BTG4,
C2CD3, C2orf68, CCDC40, CCDC82, CCL25, CDC123, CDK2AP2, CEP152, CEP164, CFAP410, CFAP46, CHD5, CHRNA6, CHRNB3, CIB2, CLCN6, CNNM2, COQ8B, CPEB3, CPLANE2, CRHR2, CRYBA4, CTIF, CYB561, CYLC1,
CYLC2, CYP2B6, CYTH3, DCAF13, DDX4, DDX42, DHODH, DISC1, DLGAP1, DNAAF8, DNAJA3, DOP1B, DRC11, DYRK1A, EEF1G, EIF4E, ELAVL2, ENOSF1, EPHB2, EPM2A, EPPIN, ERICH1, ERN1, ETFB, ETV3,
FAAH, FAM182B, FAM204A, FANCE, FASTKD4, FCAR, FCN2, FETUB, FGF21, FHIP2B, FNDC11, FOSL2, FOXD2, GAL3ST4, GALR2, GAPDHS, GCGR, GCKR, GIT2, GJA5, GNA11, GNB1L, GORASP2, GPR31, GPR4,
GRIN2C, GTPBP1, GUCY1A2, H3-4, H3C8, H4C7, H6PD, HAO1, HAUS7, HCN4, HLA-DOA, HLCS, HMGB3, HOXD9, HRH4, HS3ST3B1, HSD17B3, HUS1, HYDIN, IFT88, IGH, IGHG1, IKZF1, IL33R, IMPG1,
INHBE, IQSEC3, IRGC, IRS4, ITGA9, IVD, JPH3, KCNC1, KCNV2, KDM4D, KDM8, KERA, KHK, KLHL11, KLHL29, LAS1L, LCOR, LDHAL6B, LILRB5, LIMK2, LINC00115, LMTK2, LOC100129648, LOC100130331, LOC100130741,
LOC100508797, LOC441204, LOC647070, LOC80054, LPCAT3, LRIT1, LRRC3, LZTS1, MACO1, MAPK14, MASP2, MCF2L-AS1, MCM3AP, MED9, MID1, MRPL13, MTMR10, MTMR3, MTNAP1, MYO9B, MYT1L, NCBP1, NCLN, NEUROG3, NFRKB,
NLE1, NOS2, NPHP4, NR2C2, NUDT7, NUP50, OGFR, OPRL1, OR7C1, OR7E24, OTUD4, PAK1, PANX1, PCNX1, PCSK6, PDHA2, PHKA2, PHLDA3, PIAS2, PID1, PIK3CD, PIN1P1, PIWIL1, POLH, PPP1R3A,
PPP5C, PRDM13, PRKN, PROZ, PRPF4, PRY, PSG2, PTCH2, RAB7A, RAD52, RALGDS, RBMXL2, RCE1, RGS2, RHBDL1, RIF1, RPL37, RPL9, RPS24, RUNX2, SAA3P, SAFB, SAP130, SCN8A, SEMA3D,
SH3BP2, SHANK2, SIAH1, SIVA1, SIX5, SLC17A2, SLC19A1, SLC22A13, SLC22A14, SLC25A30, SLC4A5, SLC7A4, SMAD4, SMG6, SNRNP70, SPATA1, SREK1, SRRT, ST13, STIP1, SUGP1, SUPT7L, SYT12, TAF7L, TAS2R9,
TBR1, TBXA2R, TCF25, TERF1, TEX11, TEX28, THAP9, TLN2, TMEM143, TMOD2, TOB2, TOP3B, TREH, TRPC3, TTPA, TUBA4B, TXLNG, UBA6, UBC, UBQLN3, USP22, UTF1, UTY, VCPIP1, VPS33A,
VRK3, XCR1, ZBED2, ZC2HC1C, ZC3H4, ZFR2, ZFY, ZIC4, ZNF142, ZNF235, ZNF287, ZNF322P1, ZNF337, ZNF355P, ZNF384, ZNF391, ZNF484, ZNF614, ZNF695, ZNF7, ZNF780B, ZNF79, ZNF8, ZNF821, ZNF835

Down-regulated or lower (300):
OR1F2P, AGK, CBLL1, DAZAP2, SRPK3, RAD23A, KIR2DL5A, SNRNP35, AOC2, PFN1, DYRK1B, CNOT1, ACKR2, ZFHX2, HOXA4, FAM224A, MED27, ATP5MC2, IL17RC, IFNA5, P2RX2, SYNJ2, ATOSB, WDTC1, HTR7P1,
FGF6, BFSP2, KCNH6, LATS1, KRT35, ASF1B, CXCR3, EPOR, RPS23, MAP1B, STK11, SNX29P2, DPH5, PLA2G3, NBR2, PRDM5, MAP3K19, ADGRL1, CACNG1, PDCD2, SMARCD1, TUBD1, LARP7, GABRR2, CACNG5,
DCAKD, SLC49A3, KCNQ3, GSTT4, PLA2G2E, ABCA11P, NOL8, OTUD7B, ATP6V1D, GLP1R, KRT38, SPAG7, NUP107, COL4A3, NACA4P, CALCA, PSMD7, KIF1C, RAB40A, GPR45, LOC57399, ATR, KBTBD4, BRPF1, IBA57,
ALDOAP2, PPP2R5A, ZKSCAN3, FZD9, LUZP2, DRP2, TSR3, FAM13C, MRPS14, MYBPC3, PRAMEF11, GPR75, PAX5, MBL1P, NOS1, POU3F4, PHF20, LOC100507630, CEACAM3, PADI1, GRIK4, H2BC15, MAGEB4, PRORP, PPP1R12A,
ASB4, CBX8, MRM1, WFDC8, PEX16, DALRD3, MLN, TUB, KCNQ1DN, CNGB1, INPP4B, KIF20B, HNF1B, DUS2, GFER, DGCR11, AMELY, LRP1, RXYLT1, TASOR, GSN-AS1, RASSF8, NKX6-1, MOB4, GP5,
DLX6, IRF2BP1, FN1, ROCK2, ITGA2B, NAA80, CNGB3, GYPE, KIAA0408, RBP3, STX2, DNAJB12, SH3BGRL3, METTL5, DMP1, GLRA1, RPL22, NCR2, CST8, SCNN1D, WNT8B, MEPE, C17orf75, EIF2B3, MON2,
PIK3C3, TAPT1, TFAP4, KIAA0509, ZFP37, ZNF385D, LOC51145, PTPRJ, DNAH2, ANAPC13, HIF3A, TEX15, BTBD7, PUS7L, ABCD4, HUNK, LINC00588, DUS4L, ANP32CP, SPX, MRPS18A, MAS1, ST3GAL2, CYP7B1, IARS2,
NR2E3, HTR6, MYH13, OAZ1, SSX7, ADAM19, ARMCX4, PSMC1, SYDE1, CABP2, CIAPIN1, OR2H2, C13ORF41, RPL39, VDAC1, GSTCD, ADCYAP1R1, ZBTB1, MED31, VDAC2, MYCBP, RPL7, ZNF157, PLSCR3, KCNA3,
RGS9, MAGEA11, SRCAP, EPS15L1, SLC19A4P, NABP2, BUB1, GPR32, MROH9, GJA8, ATXN8OS, PRLR, HES2, ACSL6, CYREN, TOP3A, TBL3, TIAL1, KRTAP9-9, PREX2, KIR2DL2, CEP104, KIR2DS2, PMS2P4, GPATCH4,
S100G, VPS45, VILL, CYP2U1, HOXC11, SLC5A7, SLC39A2, EIF2B5, MKRN7P, ZC3H7B, PDLIM7, ZBTB7B, METTL25B, PSPN, HTR7, IKBKE, MAP2K4, PACC1, ESR1, GDF5, GUCA1B, IGHV5-78, OR10C1, LOC79999, VAMP5,
FOXP3, POLR2C, CASR, SCNN1G, PNPLA2, USP49, TMEM106C, DDO, KPNA1, OR1A1, COX10, MYNN, SZRD1, ATF6B, SNAPC5, SLC26A10P, AKAP6, REM1, PSMD1, LLGL1, SMIM7, RALGAPA1, TEX13B, KIR2DL1, TNK1,
GPR37L1, UCP3, ARL2BP, ASMT, SPEG, CNR2, MTMR8, ZBTB22, ABCC10, GNAI3, VAX2, LUC7L2, DNAJA4, MCRS1, P2RX3, BCKDHB, ARR3, VAC14, TCHH, CHRNA2, DTNB, SH2B2, RS1, HIVEP3, TBC1D22A
